RNF6
Homo sapiens, Harmonizome dataset CM4AI KOLF21J CRISPRi Gene Perturbation Atlas

ring finger protein (C3H2C3 type) 6. The protein encoded by this gene contains a RING-H2 finger motif. Deletions and mutations in this gene were detected in esophageal squamous cell carcinoma (ESCC), suggesting that this protein may be a potential tumor suppressor. Studies of the mouse counterpart suggested a role of this protein in the transcription regulation that controls germinal differentiation. Multiple alternatively spliced transcript variants encoding the same protein are observed. [provided by RefSeq, Jul 2008] (NCBI Entrez Gene Database, 6049)

Set type: gene perturbation
Association: gene-gene perturbation associations by differential expression of gene A following perturbation of gene B
Measurement: gene expression by RNA-seq

Increased expression (204):
MTNR1B, EPS8L1, UGT1A8, PCDHB6, PKP1, NCF1, CLEC19A, SKOR1, CCL5, LILRB3, SPINK6, ANKRD22, NPPC, OR2A7, PVRIG, NDUFS7, ANGPT4, FER1L6, HTR6, SLC6A3, AKAP14, PI16, TNC, SPOCD1, BMP2,
VEPH1, ETV2, SPACA1, WDR86, RNF39, NMUR1, NMUR2, BLOC1S3, B3GNT9, GNAS, GNAL, ADAD2, C11orf86, FBLN5, OTUD6A, NDUFA9, UBE2U, PTGER2, HEPACAM2, MUC22, TPH1, GGT6, LRTM3, VCAN, TYROBP,
GPR35, SLC2A5, MUSTN1, ACSL5, RPL21, DOK7, PCP4L1, TRARG1, CCDC163, CABCOCO1, CATSPERT, CIMAP2, C17orf113, ZNG1B, H3C3, PEAK3, DUSP29, SPACDR, RTL5, ZNF705D, TUBA4B, MIP, TLR8, TLR7, PPIL6,
TMEM235, LIX1, CALCA, CLEC3B, IRF4, SH3TC1, ZAN, TMEM179, HNF1B, ACE2, PXDC1, COX8C, LRRC71, PGA3, BARX2, S100G, CCR9, VIT, PSKH2, CCL25, TRHR, CCL27, FNDC8, APOB, PTPN20,
HLA-DOB, PMP2, ACE, CRYBA1, SERPIND1, TMEM150B, PTGDS, ITLN2, TP63, CDC5L, OR56A3, CCDC185, COX6A2, ENTPD2, ENTPD3, OLFML1, GOLGA6A, PDXDC1, C22orf42, HSPA1L, CLRN2, DEFB107B, AQP4, GRK7, DRD1,
TCEANC, SHISA8, STMND1, SLC38A8, LY6G6D, CHAF1B, LRRC38, LCT, TTC36, ADAP1, OPTC, SDSL, LAMB3, PPP1R3A, STRC, MYOZ2, POLE, NLRP5, ASCL3, PSD2, CACNA2D4, LGALS12, CD8A, PRRX1, NUTM2A,
POU3F3, CMPK2, ROM1, CHRM5, MLC1, PLCD4, CHTF8, OR11G2, TMEM86B, TRPM1, TRPM2, MOBP, LCP1, FBXO24, DUSP8, PHC1, HSPD1, BMS1, ILKAP, KIAA0930, TIGD2, ARL2BP, HSPG2, MEGF6, PRKAR1A,
C2orf15, WASHC3, ZNF429, PLPPR2, CKAP2, SSR1, MSH4, OBSL1, ZDHHC3, PPP2R2C, IER2, PEX5, LGALS3BP, NSMCE4A, ERLEC1, SPPL2A, EDA2R, SLC4A3, RPL7A, CLCN2, HECTD3, ATP1A3, FRMD3, MRPS23, KRT10,
FOS, SENP8, GLT8D2, NEDD4L

Decreased expression (120):
- ABCD1 (ATP binding cassette subfamily D member 1)
- THUMPD1 (THUMP domain 1 NAT10 acetyltransferase adaptor)
- SLFN12 (schlafen family member 12)
- POU6F1 (POU class 6 homeobox 1)
- PRR15 (proline rich 15)
- PIGO (phosphatidylinositol glycan anchor biosynthesis class O)
- LMO2 (LIM domain only 2)
- PLSCR1 (phospholipid scramblase 1)
- MKX (mohawk homeobox)
- TRDN (triadin)
- CFAP221 (cilia and flagella associated protein 221)
- CLP1 (cleavage factor polyribonucleotide kinase subunit 1)
- GABRQ (gamma-aminobutyric acid type A receptor subunit theta)
- ALAD (aminolevulinate dehydratase)
- DCHS1 (dachsous cadherin-related 1)
- ARID5B (AT-rich interaction domain 5B)
- PUS7 (pseudouridine synthase 7)
- TFPI (tissue factor pathway inhibitor)
- SPDYE18 (speedy/RINGO cell cycle regulator family member E18)
- GJC3 (gap junction protein gamma 3)
- PYY (peptide YY)
- MARCHF11 (membrane associated ring-CH-type finger 11)
- PLAAT5 (phospholipase A and acyltransferase 5)
- FHIP2B (FHF complex subunit HOOK interacting protein 2B)
- BCAN (brevican)
- FAT2 (FAT atypical cadherin 2)
- MALRD1 (MAM and LDL receptor class A domain containing 1)
- SSB (small RNA binding exonuclease protection factor La)
- GLI2 (GLI family zinc finger 2)
- TPRG1L (tumor protein p63 regulated 1 like)
- MANF (mesencephalic astrocyte derived neurotrophic factor)
- ADCY2 (adenylate cyclase 2)
- EMD (emerin)
- ELP1 (elongator acetyltransferase complex subunit 1)
- PBRM1 (polybromo 1)
- ITGB5 (integrin subunit beta 5)
- PLEC (plectin)
- SHF (Src homology 2 domain containing F)
- DNMT3B (DNA methyltransferase 3 beta)
- COL10A1 (collagen type X alpha 1 chain)
- DNMT3A (DNA methyltransferase 3 alpha)
- ERBIN (erbb2 interacting protein)
- ST8SIA3 (ST8 alpha-N-acetyl-neuraminide alpha-2,8-sialyltransferase 3)
- MND1 (meiotic nuclear divisions 1)
- ELP4 (elongator acetyltransferase complex subunit 4)
- SLC9A2 (solute carrier family 9 member A2)
- RFESD (Rieske Fe-S domain containing)
- A4GALT (alpha 1,4-galactosyltransferase (P1PK blood group))
- MESP2 (mesoderm posterior bHLH transcription factor 2)
- LYST (lysosomal trafficking regulator)
- MICALL2 (MICAL like 2)
- XK (X-linked Kx blood group antigen, Kell and VPS13A binding protein)
- SYPL2 (synaptophysin like 2)
- BMP8B (bone morphogenetic protein 8b)
- EPHX4 (epoxide hydrolase 4)
- LAMA4 (laminin subunit alpha 4)
- HMGCLL1 (3-hydroxy-3-methylglutaryl-CoA lyase like 1)
- TEKT2 (tektin 2)
- FAM43B (family with sequence similarity 43 member B)
- HCK (HCK proto-oncogene, Src family tyrosine kinase)
- PCDHA13 (protocadherin alpha 13)
- F2RL2 (coagulation factor II thrombin receptor like 2)
- DDX47 (DEAD-box helicase 47)
- WDR49 (WD repeat domain 49)
- SV2B (synaptic vesicle glycoprotein 2B)
- CHRNA9 (cholinergic receptor nicotinic alpha 9 subunit)
- EFCAB5 (EF-hand calcium binding domain 5)
- PAPLN (papilin, proteoglycan like sulfated glycoprotein)
- GABRA1 (gamma-aminobutyric acid type A receptor subunit alpha1)
- TBC1D28 (TBC1 domain family member 28)
- NGFR (nerve growth factor receptor)
- HLA-DPA1 (major histocompatibility complex, class II, DP alpha 1)
- CARD6 (caspase recruitment domain family member 6)
- FAM110D (family with sequence similarity 110 member D)
- IFIH1 (interferon induced with helicase C domain 1)
- NRG2 (neuregulin 2)
- RAMP3 (receptor activity modifying protein 3)
- CDHR4 (cadherin related family member 4)
- NPY (neuropeptide Y)
- MFNG (MFNG O-fucosylpeptide 3-beta-N-acetylglucosaminyltransferase)
- SLC4A9 (solute carrier family 4 member 9)
- TRIM72 (tripartite motif containing 72)
- HAUS3 (HAUS augmin like complex subunit 3)
- CLPSL1 (colipase like 1)
- YTHDF2 (YTH N6-methyladenosine RNA binding protein F2)
- WBP2NL (WBP2 N-terminal like)
- CLUL1 (clusterin like 1)
- DCST1 (DC-STAMP domain containing 1)
- C11orf58 (chromosome 11 open reading frame 58)
- FKBP9 (FKBP prolyl isomerase 9)
- IQCE (IQ motif containing E)
- BBS10 (Bardet-Biedl syndrome 10)
- PCDHB5 (protocadherin beta 5)
- NDST1 (N-deacetylase and N-sulfotransferase 1)
- HYDIN (HYDIN axonemal central pair apparatus protein)
- ZDHHC6 (zDHHC palmitoyltransferase 6)
- GABRG2 (gamma-aminobutyric acid type A receptor subunit gamma2)
- BCKDHB (branched chain keto acid dehydrogenase E1 subunit beta)
- KATNBL1 (katanin regulatory subunit B1 like 1)
- CDR2 (cerebellar degeneration related protein 2)
- HEXA (hexosaminidase subunit alpha)
- KCNK6 (potassium two pore domain channel subfamily K member 6)
- NLE1 (notchless homolog 1)
- HS3ST4 (heparan sulfate-glucosamine 3-sulfotransferase 4)
- NDUFAF2 (NADH:ubiquinone oxidoreductase complex assembly factor 2)
- H4C8 (H4 clustered histone 8)
- CROCC (ciliary rootlet coiled-coil, rootletin)
- PEX26 (peroxisomal biogenesis factor 26)
- DPF1 (double PHD fingers 1)
- PEBP4 (phosphatidylethanolamine binding protein 4)
- ATP12A (ATPase H+/K+ transporting non-gastric alpha2 subunit)
- TENT2 (terminal nucleotidyltransferase 2)
- DCX (doublecortin)
- HCN2 (hyperpolarization activated cyclic nucleotide gated potassium and sodium channel 2)
- TBCB (tubulin folding cofactor B)
- GLDC (glycine decarboxylase)
- CMBL (carboxymethylenebutenolidase homolog)
- MAP3K12 (mitogen-activated protein kinase kinase kinase 12)
- MIDN (midnolin)
- ISOC2 (isochorismatase domain containing 2)
